Organism: Homo sapiens
Source: Enrichr library LINCS L1000 Chem Pert
Set type: genes differentially expressed after treatment with a drug or compound
Resource: https://clue.io/

Up-regulated or higher (26):
ABCA6, ANKRA2, AP3S2, ARHGAP28, ATP2B1, BAG4, BAHCC1, BAP1, BLVRB, C6orf62, CACNG4, CACNG5, CCL18, CDYL, CERS4, DKK3, DPM2, DSG2, FGF5, HOMER2, ICMT, NALF2, P4HTM, SATB1, SH3BP5,
TCERG1

Down-regulated or lower (17):
- ANK1 (ankyrin 1)
- ATXN1 (ataxin 1)
- AURKA (aurora kinase A)
- C2CD2L (C2CD2 like)
- DR1 (down-regulator of transcription 1)
- IL17RC (interleukin 17 receptor C)
- KCNK15 (potassium two pore domain channel subfamily K member 15)
- L1CAM (L1 cell adhesion molecule)
- MAPRE3 (microtubule associated protein RP/EB family member 3)
- NOS3 (nitric oxide synthase 3)
- NPM1 (nucleophosmin 1)
- NR0B1 (nuclear receptor subfamily 0 group B member 1)
- PRKCI (protein kinase C iota)
- TP53BP1 (tumor protein p53 binding protein 1)
- UTP25 (UTP25 small subunit processome component)
- ZNF821 (zinc finger protein 821)
- ZNF83 (zinc finger protein 83)

Gene set: CPC014 HT29 6H-s1485-10.0
